Organism: Mus musculus (genes given as human orthologs)
Source: ChEA3 benchmark signatures
Content: genes that go down after a single transcription factor is knocked out, knocked down or overexpressed (GEO study)

Genes (242):
ABCC2, ABCC3, ABCC6, ABCD2, ACAT2, ACSS2, ACY3, ADH4, ADHFE1, ADRA1B, ADSS1, AGL, AK2, AKR1D1, ALAS1, ALDH8A1, AMD1, AMMECR1L, AMY1A, ANK3, ANKRD33B, AOX1, AQP8, ARHGEF10, ARPP19,
ARSA, ASPA, ATRAID, AVPI1, BCAR3, BDH1, BID, BIK, BLVRB, CAVIN2, CBR1, CCN4, CDK18, CERS2, CFAP20, CHAC2, CHN2, CIAPIN1, CILK1, CLDN3, CNMD, COQ7, CTSH, CYB5B, CYP1A2,
CYP26A1, CYP2G1P, CYP4B1, CYP7A1, DAPK2, DBP, DCT, DHCR7, DHFR, DHRS7, DIO1, DNMBP, DUSP6, ECHDC2, EEPD1, EHD3, ELOVL2, ELOVL3, ENTPD5, EPHX1, ETHE1, FABP2, FADS1, FADS2, FAM20C,
FBXO21, FCGR2B, FDPS, FDX1, FGFRL1, FHIT, FMO5, FOXA1, FRG1, FZD8, G0S2, G6PC1, GADD45B, GAS1, GAS2, GATM, GCLC, GDF15, GLO1, GM2A, GMNN, GNA14, GPRC5C, GPX4, GRB7,
GSTA1, GSTA2, GSTA3, GSTA4, GSTM1, GSTM2, GSTM3, GSTM4, GSTT1, GSTT2, GYPC, HACD1, HES6, HINT3, HJURP, HMGCS1, HPGD, HSD17B12, IDH2, IFRD2, IGFBP2, IGFBP3, IGSF5, INMT, IRS1,
KATNA1, KCNK5, KDR, LECT2, LIPA, LPCAT3, LPL, LRATD1, LSM10, LSM14B, MAD1L1, MCRIP2, MEIG1, METTL27, MRC1, MRPL14, MRPS28, MSMO1, N4BP2L1, NAGLU, NDUFS5, NEDD9, NIPSNAP1, NPC1, NQO2,
NR1D1, NR1I3, NR2F2, NSDHL, OIT3, ORMDL1, OSGEP, OXLD1, P2RX4, PAPSS2, PCTP, PDE4B, PDE9A, PGAP2, PLA2G12A, PLA2G6, PMVK, PPARA, PRUNE1, PTH1R, PTPRB, PTPRF, PTS, RARB, RASAL2,
RBP1, RDH11, RDH16, RELN, RPL22L1, RPS9, SAMD8, SELENBP1, SEMA4G, SERPINA6, SETD4, SGK2, SGPL1, SIVA1, SLC13A2, SLC15A4, SLC16A7, SLC22A1, SLC23A1, SLC23A2, SLC25A23, SLC25A37, SLC25A42, SLC26A1, SLC29A1,
SLC2A2, SLC39A11, SLC40A1, SLC46A3, SLC47A1, SLC6A13, SMAD6, SMPD2, SNHG6, SPAST, SPSB4, STAB2, STARD4, STBD1, STMN1, SULT1C2, SULT1E1, TBCEL, TCEA3, TGDS, THNSL2, TIMMDC1, TIPE1, TK1, TKT,
TLR5, TM7SF2, TMEM150A, TMEM53, TMEM9, TMEM97, TMTC4, TNFAIP2, TPMT, TPRKB, TRIB3, TSKU, TSPAN7, UPP2, VPS37B, YBX3, ZFYVE21

Experiment: NR1I3 KNOCKIN MOUSE GSE40120 CREEDSID GENE 3069 DOWN
